Set: CPC013 A549 24H-BRD-K15592317-10.0
Species: Homo sapiens
Database: Enrichr library LINCS L1000 Chem Pert
Set type: genes differentially expressed after treatment with a drug or compound
Resource: https://clue.io/

Up-regulated or higher (40):
- DAPK1 (death associated protein kinase 1)
- PTPRO (protein tyrosine phosphatase receptor type O)
- WASHC3 (WASH complex subunit 3)
- CAPN10 (calpain 10)
- CCL4 (C-C motif chemokine ligand 4)
- LGALS8 (galectin 8)
- ASAP2 (ArfGAP with SH3 domain, ankyrin repeat and PH domain 2)
- POLE2 (DNA polymerase epsilon 2, accessory subunit)
- ZKSCAN5 (zinc finger with KRAB and SCAN domains 5)
- HSPA1L (heat shock protein family A (Hsp70) member 1 like)
- ASRGL1 (asparaginase and isoaspartyl peptidase 1)
- CNR1 (cannabinoid receptor 1)
- TRIM13 (tripartite motif containing 13)
- DNAH9 (dynein axonemal heavy chain 9)
- EPHB2 (EPH receptor B2)
- CD84 (CD84 molecule)
- FBLN1 (fibulin 1)
- LMO4 (LIM domain only 4)
- SNCA (synuclein alpha)
- EPOR (erythropoietin receptor)
- FERMT2 (FERM domain containing kindlin 2)
- NUDT2 (nudix hydrolase 2)
- VAT1 (vesicle amine transport 1)
- ID2 (inhibitor of DNA binding 2)
- HTR3A (5-hydroxytryptamine receptor 3A)
- EDEM2 (ER degradation enhancing alpha-mannosidase like protein 2)
- C2CD5 (C2 calcium dependent domain containing 5)
- AMELY (amelogenin Y-linked)
- IFNGR1 (interferon gamma receptor 1)
- FGA (fibrinogen alpha chain)
- KDR (kinase insert domain receptor)
- ABI2 (abl interactor 2)
- AFTPH (aftiphilin)
- FBLN2 (fibulin 2)
- TACC2 (transforming acidic coiled-coil containing protein 2)
- GRID2 (glutamate ionotropic receptor delta type subunit 2)
- CDHR1 (cadherin related family member 1)
- FOXC2 (forkhead box C2)
- SLC25A46 (solute carrier family 25 member 46)
- DKC1 (dyskerin pseudouridine synthase 1)

Down-regulated or lower (48):
- ACOX1 (acyl-CoA oxidase 1)
- ADRB3 (adrenoceptor beta 3)
- AGL (amylo-alpha-1,6-glucosidase and 4-alpha-glucanotransferase)
- AMPH (amphiphysin)
- AMZ2 (archaelysin family metallopeptidase 2)
- API5 (apoptosis inhibitor 5)
- ARF6 (ARF GTPase 6)
- ARHGAP19 (Rho GTPase activating protein 19)
- ARHGAP22 (Rho GTPase activating protein 22)
- ATG12 (autophagy related 12)
- ATG4A (autophagy related 4A cysteine peptidase)
- BATF (basic leucine zipper ATF-like transcription factor)
- BCLAF1 (BCL2 associated transcription factor 1)
- CD58 (CD58 molecule)
- CD7 (CD7 molecule)
- CHTOP (chromatin target of PRMT1)
- CLASP2 (cytoplasmic linker associated protein 2)
- CLN8 (CLN8 transmembrane ER and ERGIC protein)
- CTSD (cathepsin D)
- CYLD (CYLD lysine 63 deubiquitinase)
- CYP4B1 (cytochrome P450 family 4 subfamily B member 1)
- DCAF6 (DDB1 and CUL4 associated factor 6)
- EPHA3 (EPH receptor A3)
- ESRRA (estrogen related receptor alpha)
- FKBP1A (FKBP prolyl isomerase 1A)
- HADHA (hydroxyacyl-CoA dehydrogenase trifunctional multienzyme complex subunit alpha)
- IDH3A (isocitrate dehydrogenase (NAD(+)) 3 catalytic subunit alpha)
- IFT122 (intraflagellar transport 122)
- IL13RA1 (interleukin 13 receptor subunit alpha 1)
- INHBE (inhibin subunit beta E)
- KARS1 (lysyl-tRNA synthetase 1)
- KCNK7 (potassium two pore domain channel subfamily K member 7)
- KERA (keratocan)
- KIAA0509
- LAX1 (lymphocyte transmembrane adaptor 1)
- LHCGR (luteinizing hormone/choriogonadotropin receptor)
- LRRC15 (leucine rich repeat containing 15)
- MAP3K12 (mitogen-activated protein kinase kinase kinase 12)
- NOP14-AS1 (NOP14 antisense RNA 1)
- NRXN2 (neurexin 2)
- P2RY2 (purinergic receptor P2Y2)
- PDLIM1 (PDZ and LIM domain 1)
- PIN1 (peptidylprolyl cis/trans isomerase, NIMA-interacting 1)
- PLSCR1 (phospholipid scramblase 1)
- PTK2B (protein tyrosine kinase 2 beta)
- PYCR3 (pyrroline-5-carboxylate reductase 3)
- STUB1 (STIP1 homology and U-box containing protein 1)
- UGGT1 (UDP-glucose glycoprotein glucosyltransferase 1)
